# CPC009 HEPG2 6H-BRD-K82732294-10.0

Organism: Homo sapiens
Source: Enrichr library LINCS L1000 Chem Pert
Set type: genes differentially expressed after treatment with a drug or compound
Resource: https://clue.io/

Up-regulated or higher (93):
- AASS (aminoadipate-semialdehyde synthase)
- ABI2 (abl interactor 2)
- ADH5 (alcohol dehydrogenase 5 (class III), chi polypeptide)
- AGAP2 (ArfGAP with GTPase domain, ankyrin repeat and PH domain 2)
- AGK (acylglycerol kinase)
- AKAP8L (A-kinase anchoring protein 8 like)
- AKR1B1 (aldo-keto reductase family 1 member B)
- ALDOB (aldolase, fructose-bisphosphate B)
- AMZ2 (archaelysin family metallopeptidase 2)
- ANKRD12 (ankyrin repeat domain 12)
- AQP1 (aquaporin 1 (Colton blood group))
- ARHGEF3 (Rho guanine nucleotide exchange factor 3)
- ARIH1 (ariadne RBR E3 ubiquitin protein ligase 1)
- ARL6IP1 (ARL6 interacting reticulophagy regulator 1)
- ASF1B (anti-silencing function 1B histone chaperone)
- ASRGL1 (asparaginase and isoaspartyl peptidase 1)
- ASXL2 (ASXL transcriptional regulator 2)
- ATP1A1 (ATPase Na+/K+ transporting subunit alpha 1)
- ATP2B3 (ATPase plasma membrane Ca2+ transporting 3)
- ATP6V1E1 (ATPase H+ transporting V1 subunit E1)
- ATRAID (all-trans retinoic acid induced differentiation factor)
- AZGP1P1 (AZGP1 pseudogene 1)
- BCLAF1 (BCL2 associated transcription factor 1)
- BHMT (betaine--homocysteine S-methyltransferase)
- CAPZA2 (capping actin protein of muscle Z-line subunit alpha 2)
- CASKIN2 (CASK interacting protein 2)
- CBLL1 (Cbl proto-oncogene like 1)
- CCDC25 (coiled-coil domain containing 25)
- CCHCR1 (coiled-coil alpha-helical rod protein 1)
- CCL25 (C-C motif chemokine ligand 25)
- CCR3 (C-C motif chemokine receptor 3)
- CD47 (CD47 molecule)
- CD80 (CD80 molecule)
- CD81 (CD81 molecule)
- CD86 (CD86 molecule)
- CD8A (CD8 subunit alpha)
- CDC40 (cell division cycle 40)
- CDHR1 (cadherin related family member 1)
- CDK19 (cyclin dependent kinase 19)
- CGGBP1 (CGG triplet repeat binding protein 1)
- CLN3 (CLN3 lysosomal/endosomal transmembrane protein, battenin)
- CNPPD1 (cyclin Pas1/PHO80 domain containing 1)
- COL1A1 (collagen type I alpha 1 chain)
- COPZ2 (coat protein complex I subunit zeta 2)
- COQ8A (coenzyme Q8A)
- DICER1 (dicer 1, ribonuclease III)
- DNAI2 (dynein axonemal intermediate chain 2)
- DNASE1L1 (deoxyribonuclease 1 like 1)
- DOCK6 (dedicator of cytokinesis 6)
- DTL (denticleless E3 ubiquitin protein ligase adapter)
- EP300 (EP300 lysine acetyltransferase)
- ERAP1 (endoplasmic reticulum aminopeptidase 1)
- ERLIN1 (ER lipid raft associated 1)
- FAM149B1 (family with sequence similarity 149 member B1)
- GAS2 (growth arrest specific 2)
- GLP2R (glucagon like peptide 2 receptor)
- GOLGA3 (golgin A3)
- HEBP1 (heme binding protein 1)
- HEMK1 (HemK methyltransferase 1, mitochondrial release factors N(5)-glutamine)
- HLF (HLF transcription factor, PAR bZIP family member)
- HLTF (helicase like transcription factor)
- HNF4G (hepatocyte nuclear factor 4 gamma)
- HNRNPAB (heterogeneous nuclear ribonucleoprotein A/B)
- HOMER2 (homer scaffold protein 2)
- HSP90B1 (heat shock protein 90 beta family member 1)
- ITPR1 (inositol 1,4,5-trisphosphate receptor type 1)
- JPT2 (Jupiter microtubule associated homolog 2)
- KHSRP (KH-type splicing regulatory protein)
- KIF5C (kinesin family member 5C)
- LAP3 (leucine aminopeptidase 3)
- LDB3 (LIM domain binding 3)
- MAGOHB (mago homolog B, exon junction complex subunit)
- MELK (maternal embryonic leucine zipper kinase)
- MPC2 (mitochondrial pyruvate carrier 2)
- NMT1 (N-myristoyltransferase 1)
- NUP214 (nucleoporin 214)
- OGFRL1 (opioid growth factor receptor like 1)
- OGT (O-linked N-acetylglucosamine (GlcNAc) transferase)
- PAPPA2 (pappalysin 2)
- PHGDH (phosphoglycerate dehydrogenase)
- PTK2B (protein tyrosine kinase 2 beta)
- REEP5 (receptor accessory protein 5)
- REX1BD (required for excision 1-B domain containing)
- RNPS1 (RNA binding protein with serine rich domain 1)
- SH3BP5 (SH3 domain binding protein 5)
- SLC5A6 (solute carrier family 5 member 6)
- SMAD3 (SMAD family member 3)
- SMC1A (structural maintenance of chromosomes 1A)
- STIMATE (STIM activating enhancer)
- SZRD1 (SUZ RNA binding domain containing 1)
- UTP14A (UTP14A small subunit processome component)
- XYLB (xylulokinase)
- ZNF586 (zinc finger protein 586)

Down-regulated or lower (48):
ABCG1, ADAR, ADGRL2, AGGF1, AGL, ALDH7A1, ANAPC5, APLNR, ARTN, ASCL1, BCL6, BMAL1, CCDC81, CD3E, CDKN1C, CETN3, CHRNG, CHST3, CLINT1, CNIH1, CSGALNACT2, CTTN, CYP2E1, EFHD1, EGFR,
EPHA3, FERMT2, FN3K, FZR1, GNG5, HBS1L, ICAM3, IGF2R, IPO7, LHCGR, NR2E3, NRP1, NRSN2, PCM1, PPIC, PPID, PROM1, PVALB, PVR, RAB27A, RPA1, TOX4, ZNF3
